# CPC013 MCF7 6H-st019365-10.0

Organism: Homo sapiens
Source: Enrichr library LINCS L1000 Chem Pert
Set type: genes differentially expressed after treatment with a drug or compound
Resource: https://clue.io/

Up-regulated or higher (28):
ABI2, ADCY9, ADH5, AMDHD2, BAG4, CACNA1I, CEP76, CPD, CRB1, CRYGB, CRYGC, HTR3A, IFT122, INTS9, ITGA5, KAT7, KHDRBS3, KRT31, LOXL3, MBNL2, PLCE1, PROS1, PRY, PTK2B, RENBP,
SYNGR3, TBC1D1, USP14

Down-regulated or lower (20):
ACSBG1, ALX3, APBB2, BRAP, BRD4, CD3E, FUT9, GDI2, IGFBP6, KCNJ12, KCNK7, MVB12B, NFX1, NOSIP, NQO2, NR0B1, NR0B2, PMS2P3, RASGRF1, SRGN
